Organism: Homo sapiens
Source: Enrichr library HDSigDB Human 2021
Set type: gene signatures collected for Huntington's disease research
Resource: https://www.hdinhd.org/

Genes (48):
- CSMD1 (CUB and Sushi multiple domains 1)
- SYT1 (synaptotagmin 1)
- IL1RAPL1 (interleukin 1 receptor accessory protein like 1)
- GRIA1 (glutamate ionotropic receptor AMPA type subunit 1)
- DLG2 (discs large MAGUK scaffold protein 2)
- NEGR1 (neuronal growth regulator 1)
- DCC (DCC netrin 1 receptor)
- NKAIN2 (sodium/potassium transporting ATPase interacting 2)
- ADGRB3 (adhesion G protein-coupled receptor B3)
- NRXN1 (neurexin 1)
- FGF12 (fibroblast growth factor 12)
- MAGI2 (membrane associated guanylate kinase, WW and PDZ domain containing 2)
- GRID2 (glutamate ionotropic receptor delta type subunit 2)
- MDGA2 (MAM domain containing glycosylphosphatidylinositol anchor 2)
- GRM7 (glutamate metabotropic receptor 7)
- RBFOX1 (RNA binding fox-1 homolog 1)
- LSAMP (limbic system associated membrane protein)
- CTNNA2 (catenin alpha 2)
- SGCZ (sarcoglycan zeta)
- ANK2 (ankyrin 2)
- LRFN5 (leucine rich repeat and fibronectin type III domain containing 5)
- LRRTM4 (leucine rich repeat transmembrane neuronal 4)
- OPCML (opioid binding protein/cell adhesion molecule like)
- CADM2 (cell adhesion molecule 2)
- NTM (neurotrimin)
- PTPRD (protein tyrosine phosphatase receptor type D)
- NLGN1 (neuroligin 1)
- LRRC4C (leucine rich repeat containing 4C)
- CNTNAP2 (contactin associated protein 2)
- CDH8 (cadherin 8)
- CDH18 (cadherin 18)
- NRXN3 (neurexin 3)
- LRRC7 (leucine rich repeat containing 7)
- PHACTR1 (phosphatase and actin regulator 1)
- CTNND2 (catenin delta 2)
- TENM2 (teneurin transmembrane protein 2)
- TMCC3 (transmembrane and coiled-coil domain family 3)
- ROBO2 (roundabout guidance receptor 2)
- LRP1B (LDL receptor related protein 1B)
- NRG3 (neuregulin 3)
- ANK3 (ankyrin 3)
- NRG1 (neuregulin 1)
- FGF14 (fibroblast growth factor 14)
- RORA (RAR related orphan receptor A)
- KCND2 (potassium voltage-gated channel subfamily D member 2)
- PCDH9 (protocadherin 9)
- ROBO1 (roundabout guidance receptor 1)
- KCNIP4 (potassium voltage-gated channel interacting protein 4)

Gene list: Genes Up-Regulated In Microglial Cells Of zQ175DN Vs WT PMID32681824
Study: PMID:32681824
